Loperamide (hydrochloride)_SW 900
Homo sapiens, Harmonizome dataset Tahoe Therapeutics Tahoe 100M Perturbation Atlas

Loperamide (hydrochloride) perturbation in SW 900 cell line (Tahoe Therapeutics)

Set type: drug perturbation
Association: gene-drug perturbation associations by differential expression of gene following drug perturbation
Measurement: gene expression by RNA-seq

Increased expression (100):
- PTGS2 (prostaglandin-endoperoxide synthase 2)
- NAMPT (nicotinamide phosphoribosyltransferase)
- CYP1B1 (cytochrome P450 family 1 subfamily B member 1)
- CANX (calnexin)
- HSP90AB1 (heat shock protein 90 alpha family class B member 1)
- NPM1 (nucleophosmin 1)
- HSPA5 (heat shock protein family A (Hsp70) member 5)
- HIF1A (hypoxia inducible factor 1 subunit alpha)
- TPR (translocated promoter region, nuclear basket protein)
- RNF145 (ring finger protein 145)
- ERO1A (endoplasmic reticulum oxidoreductase 1 alpha)
- PRRC2C (proline rich coiled-coil 2C)
- PTMA (prothymosin alpha)
- CXCL8 (C-X-C motif chemokine ligand 8)
- CENPF (centromere protein F)
- HSP90B1 (heat shock protein 90 beta family member 1)
- RICTOR (RPTOR independent companion of MTOR complex 2)
- CD109 (CD109 molecule)
- GOLGA4 (golgin A4)
- WAC (WW domain containing adaptor with coiled-coil)
- HNRNPU (heterogeneous nuclear ribonucleoprotein U)
- SUCO (SUN domain containing ossification factor)
- RBPJ (recombination signal binding protein for immunoglobulin kappa J region)
- RAD21 (RAD21 cohesin complex component)
- ARID4B (AT-rich interaction domain 4B)
- OGA (O-GlcNAcase)
- NUP58 (nucleoporin 58)
- AHR (aryl hydrocarbon receptor)
- ZNF292 (zinc finger protein 292)
- COPA (coat protein complex I subunit alpha)
- P4HA1 (prolyl 4-hydroxylase subunit alpha 1)
- HILPDA (hypoxia inducible lipid droplet associated)
- MAP4K4 (mitogen-activated protein kinase kinase kinase kinase 4)
- MARCHF6 (membrane associated ring-CH-type finger 6)
- TM9SF3 (transmembrane 9 superfamily member 3)
- NAP1L1 (nucleosome assembly protein 1 like 1)
- KDM3A (lysine demethylase 3A)
- ACBD3 (acyl-CoA binding domain containing 3)
- SEC23A (SEC23 homolog A, COPII component)
- BZW1 (basic leucine zipper and W2 domains 1)
- RNF24 (ring finger protein 24)
- UBE2K (ubiquitin conjugating enzyme E2 K)
- KMT2E (lysine methyltransferase 2E (inactive))
- WDR45B (WD repeat domain 45B)
- DHX15 (DEAH-box helicase 15)
- SPAG9 (sperm associated antigen 9)
- PGK1 (phosphoglycerate kinase 1)
- PPP2R2A (protein phosphatase 2 regulatory subunit Balpha)
- HELZ (helicase with zinc finger)
- LCORL (ligand dependent nuclear receptor corepressor like)
- RAB1A (RAB1A, member RAS oncogene family)
- KIF5B (kinesin family member 5B)
- NEK7 (NIMA related kinase 7)
- UBR5 (ubiquitin protein ligase E3 component n-recognin 5)
- NPEPPS (aminopeptidase puromycin sensitive)
- RBM25 (RNA binding motif protein 25)
- PLOD2 (procollagen-lysine,2-oxoglutarate 5-dioxygenase 2)
- ETNK1 (ethanolamine kinase 1)
- TXNRD1 (thioredoxin reductase 1)
- RAB8B (RAB8B, member RAS oncogene family)
- PNISR (PNN interacting serine and arginine rich protein)
- CD44 (CD44 molecule (IN blood group))
- KTN1 (kinectin 1)
- ELL2 (elongation factor for RNA polymerase II 2)
- GPCPD1 (glycerophosphocholine phosphodiesterase 1)
- CDC73 (cell division cycle 73)
- UBA6 (ubiquitin like modifier activating enzyme 6)
- MIS18BP1 (MIS18 binding protein 1)
- RBM39 (RNA binding motif protein 39)
- RLF (RLF zinc finger)
- TENT2 (terminal nucleotidyltransferase 2)
- TMSB4X (thymosin beta 4 X-linked)
- TAF1D (TATA-box binding protein associated factor, RNA polymerase I subunit D)
- HMGB3 (high mobility group box 3)
- WDR43 (WD repeat domain 43)
- LUC7L3 (LUC7 like 3 pre-mRNA splicing factor)
- PUM2 (pumilio RNA binding family member 2)
- CEP350 (centrosomal protein 350)
- MAP3K2 (mitogen-activated protein kinase kinase kinase 2)
- PTPN12 (protein tyrosine phosphatase non-receptor type 12)
- YME1L1 (YME1 like 1 ATPase)
- KMT2C (lysine methyltransferase 2C)
- CREBRF (CREB3 regulatory factor)
- B4GALT5 (beta-1,4-galactosyltransferase 5)
- MXI1 (MAX interactor 1, dimerization protein)
- MARK3 (microtubule affinity regulating kinase 3)
- TFG (trafficking from ER to golgi regulator)
- HNRNPR (heterogeneous nuclear ribonucleoprotein R)
- EPS8 (EGFR pathway substrate 8, signaling adaptor)
- COG5 (component of oligomeric golgi complex 5)
- EIF3A (eukaryotic translation initiation factor 3 subunit A)
- BNIP3 (BCL2 interacting protein 3)
- SCAF11 (SR-related CTD associated factor 11)
- SPTBN1 (spectrin beta, non-erythrocytic 1)
- RSRC2 (arginine and serine rich coiled-coil 2)
- SEPTIN7 (septin 7)
- CALR (calreticulin)
- TOP2A (DNA topoisomerase II alpha)
- UGCG (UDP-glucose ceramide glucosyltransferase)
- ZMYM2 (zinc finger MYM-type containing 2)

Decreased expression (100):
- GAPDH (glyceraldehyde-3-phosphate dehydrogenase)
- NRG1 (neuregulin 1)
- HMGA2 (high mobility group AT-hook 2)
- NDRG1 (N-myc downstream regulated 1)
- FN1 (fibronectin 1)
- GRB10 (growth factor receptor bound protein 10)
- EFNA5 (ephrin A5)
- KCNMA1 (potassium calcium-activated channel subfamily M alpha 1)
- LIMCH1 (LIM and calponin homology domains 1)
- PHLDA1 (pleckstrin homology like domain family A member 1)
- HSP90AA1 (heat shock protein 90 alpha family class A member 1)
- ZSWIM6 (zinc finger SWIM-type containing 6)
- GBE1 (1,4-alpha-glucan branching enzyme 1)
- INTS6 (integrator complex subunit 6)
- P4HB (prolyl 4-hydroxylase subunit beta)
- DCBLD2 (discoidin, CUB and LCCL domain containing 2)
- EXT1 (exostosin glycosyltransferase 1)
- VCL (vinculin)
- STC2 (stanniocalcin 2)
- PALLD (palladin, cytoskeletal associated protein)
- AEBP2 (AE binding protein 2)
- ACTG1 (actin gamma 1)
- ASPH (aspartate beta-hydroxylase)
- EGR1 (early growth response 1)
- SLC5A3 (solute carrier family 5 member 3)
- LRMDA (leucine rich melanocyte differentiation associated)
- MCL1 (MCL1 apoptosis regulator, BCL2 family member)
- HLA-B (major histocompatibility complex, class I, B)
- APBB2 (amyloid beta precursor protein binding family B member 2)
- LOXL2 (lysyl oxidase like 2)
- HIVEP2 (HIVEP zinc finger 2)
- ENO2 (enolase 2)
- LRRC23 (leucine rich repeat containing 23)
- TENM4 (teneurin transmembrane protein 4)
- ITGA2 (integrin subunit alpha 2)
- IMMP2L (inner mitochondrial membrane peptidase subunit 2)
- RABGEF1 (RAB guanine nucleotide exchange factor 1)
- FTH1 (ferritin heavy chain 1)
- SEMA4A (semaphorin 4A)
- SOX5 (SRY-box transcription factor 5)
- RASAL2 (RAS protein activator like 2)
- GPC6 (glypican 6)
- SLC35F3 (solute carrier family 35 member F3)
- FLNA (filamin A)
- PLCB1 (phospholipase C beta 1)
- HMGA1 (high mobility group AT-hook 1)
- FNDC3B (fibronectin type III domain containing 3B)
- CNIH3 (cornichon family AMPA receptor auxiliary protein 3)
- HIPK2 (homeodomain interacting protein kinase 2)
- MRPS6 (mitochondrial ribosomal protein S6)
- MAML2 (mastermind like transcriptional coactivator 2)
- FOSB (FosB proto-oncogene, AP-1 transcription factor subunit)
- VEGFA (vascular endothelial growth factor A)
- SAMD4A (sterile alpha motif domain containing 4A)
- PRKCA (protein kinase C alpha)
- TSHZ2 (teashirt zinc finger homeobox 2)
- PRH1 (proline rich protein HaeIII subfamily 1)
- TMSB10 (thymosin beta 10)
- CD55 (CD55 molecule (Cromer blood group))
- OXR1 (oxidation resistance 1)
- POU2F2 (POU class 2 homeobox 2)
- PDLIM5 (PDZ and LIM domain 5)
- ATN1 (atrophin 1)
- AGAP1 (ArfGAP with GTPase domain, ankyrin repeat and PH domain 1)
- DNAH5 (dynein axonemal heavy chain 5)
- ZBTB20 (zinc finger and BTB domain containing 20)
- SEPTIN9 (septin 9)
- CTSD (cathepsin D)
- TFPI2 (tissue factor pathway inhibitor 2)
- POLR2A (RNA polymerase II subunit A)
- FHIT (fragile histidine triad diadenosine triphosphatase)
- IFI44L (interferon induced protein 44 like)
- BRD2 (bromodomain containing 2)
- POTEF (POTE ankyrin domain family member F)
- RAD51B (RAD51 paralog B)
- S100A10 (S100 calcium binding protein A10)
- ATXN1 (ataxin 1)
- TTC28 (tetratricopeptide repeat domain 28)
- IGFBP3 (insulin like growth factor binding protein 3)
- AGO2 (argonaute RISC catalytic component 2)
- ABR (ABR activator of RhoGEF and GTPase)
- TUFT1 (tuftelin 1)
- SERPINE2 (serpin family E member 2)
- CUX1 (cut like homeobox 1)
- EGFR (epidermal growth factor receptor)
- EFCAB13 (EF-hand calcium binding domain 13)
- ZMIZ1 (zinc finger MIZ-type containing 1)
- CCSER1 (coiled-coil serine rich protein 1)
- GLIS3 (GLIS family zinc finger 3)
- PLEC (plectin)
- CCDC138 (coiled-coil domain containing 138)
- GPATCH2L (G-patch domain containing 2 like)
- IGFBP5 (insulin like growth factor binding protein 5)
- ABL2 (ABL proto-oncogene 2, non-receptor tyrosine kinase)
- PKM (pyruvate kinase M1/2)
- WDR1 (WD repeat domain 1)
- MAP1B (microtubule associated protein 1B)
- BICD1 (BICD cargo adaptor 1)
- RUNX1 (RUNX family transcription factor 1)
- UBAP2 (ubiquitin associated protein 2)
